EDNRB knockdown 96h HT29
Homo sapiens, Enrichr library L1000 Kinase and GPCR Perturbations

Set type: genes differentially expressed after knockdown, knockout, mutation or overexpression of the named gene
Resource: https://clue.io/

Up-regulated or higher (300):
IFFO1, HNF1B, CYTL1, NDUFB6, GON4L, GAR1, TCTN1, PRCP, CLMN, PKMYT1, ITGAX, CYRIA, QSOX1, PISD, MAP2K3, PPP2R2D, LTB4R, BCCIP, KHNYN, ARL14, RPAP1, FAM193A, NOP14-AS1, RPS23, MED7,
PMS1, CDKN2A, BMP2K, CLEC16A, HCLS1, NPC1L1, MAPK8IP3, KRR1, UNC5C, CEP250, C1orf50, CNPY3, PRY, ADGRB2, PRKAR2B, SLC25A28, ABCC9, PAPPA2, MTERF1, SEPHS2, ADAM20, SZT2, PARP16, CDK10, ERBIN,
IQSEC3, ZNF783, ULBP1, BLOC1S1, TVP23B, UCHL3, H2BC15, SPTSSA, ZNF324B, KPLCE, SLC1A2, GM2A, TCOF1, CDX2, LPCAT3, GALNT1, PTCH2, BMAL1, CPLANE2, TMCO6, NUDT9, KSR1, CCDC15, OR7C1, RNF31,
MXRA8, CHMP1A, MRTFA, LHX6, URB2, POGLUT1, HEMK1, MRPL49, MARCHF8, PTGDR, EIF2D, SSX5, ACSBG2, CLK2, DDIT4, NR1I2, G3BP1, ABCD4, SSH1, CD44, GRIN2C, PRKAA2, RPS21, SLC7A10, PPIP5K1,
EIF4E, FJX1, HYDIN, DDX54, PDS5A, ABR, HNRNPR, C2orf72, CTC1, ZBTB40, POF1B, GSTCD, ECSIT, PLPP2, BRAF, STRN, FAM120A, FARP2, SETD4, TBX6, HRH2, NAA50, SPI1, TOR3A, ABCG4,
BIRC3, CA8, EIF2B5, PMVK, IL5, DOC2A, BICDL1, EBI3, HSP90AA1, RPA4, PSAP, RPL13, RGSL1, LMX1B, DOCK6, CCT3, DHRS9, DARS2, RPL6, VPS37A, AGPAT3, MED28, RPLP0, SPINK5, GGTLC2,
POLR3B, FRK, CABP5, SEMA4G, CRYGB, TMPRSS15, NFKB2, BCORL1, SCAF4, ZNF276, RPL7A, ZNF518A, LAMA1, PTPRJ, H2AC13, TYW2, ALCAM, TFAP4, SORBS3, PUS3, POPDC2, WDR25, PPRC1, HOXC11, ALDH1L1,
HDGFL3, SLURP1, AKAP3, CCDC81, TEC, ALPI, ABCC5, HTN3, TAS2R14, CD63, GNG7, RTEL1, FBXO46, POLI, PLEKHJ1, ABCA2, ARAP1, THOC1, SART3, DRP2, PCSK7, KCNQ3, KLF17P1, CD4, NFYC,
BEGAIN, TTPA, ERC1, PIK3C2B, KLRK1, GNG12, TRAPPC11, RBFA, CNTFR, NEUROG3, RNF122, GPR65, RBM19, LOC100287590, DCUN1D2, HUWE1, HDAC11, SLC25A4, ZNF224, MAPKAPK2, IKBKB, EXPH5, MBL1P, RCOR3, ACADSB,
HLA-DOB, SGK2, PDPK1, UTRN, NUDT13, PRMT2IP, NR6A1, SIGLEC15, MAP3K7, MEN1, OR1D2, GOLIM4, SFTPA2, IDUA, POU2F2, FAM162A, HTR5A, ZSCAN32, TMEM186, RPS3, DRD2, ERCC8, AIMP2, TP63, KLF5,
HMGB2, NKAIN1, ABCC10, SPCS3, H2AC17, WSB2, SNRPD2, ELK1, TTC31, MT3, FYN, PRUNE1, TRAPPC6A, H3C2, FRS3, KIR3DX1, PLAGL2, SCARB1, LAS1L, RUNX2, VARS1, NFATC1, TESMIN, CREB3L1, BCL10,
CACTIN, RPL18, PFKFB4, GP6, MARF1, PEAK1, TNFRSF9, YIF1B, TNIP2, TBC1D31, CACNA1D, COL7A1, KIF1C, FLJ11292, DVL3, TMEM63A, EN2, HPCAL1, DTNB, KMT5A, RPSA, KLHL12, RPS2P45, FAM174C, PBX2

Down-regulated or lower (300):
NR2C1, PRX, ASCC2, H2AC6, ZSCAN26, NOL10, GFRA2, SLC22A14, MRPS16, PPP1R26, ANKS1B, CACNG4, ANGPTL3, KIF24, ZNF3, SMCHD1, ADRA1A, TMEM223, NFYA, KANSL3, SRD5A3, ATP6V1D, PTH, ADGRB3, HOOK1,
SPN, GNAS, GRM7, KIF13A, ATOH1, TAF11, BMP5, JAK3, ABCC3, CSPG5, STAT2, KNL1, GIPR, NRXN2, DSC3, PCNT, CDC37L1, TRPC5, ANKRD36BP2, SCRN3, MGMT, TSG101, ZNF214, CAV2, TP53,
PPP4R4, LILRA1, SIX5, COL13A1, GPR22, IFI16, PURG, ADRB1, ADAM3A, MLLT10, MAPK1IP1L, LARP1, SFT2D2, SHH, FOXL1, ATP5F1D, DNAAF8, CCDC68, NLGN3, HLA-DRB4, ZNF355P, MMP20, RFPL1, POLR2J, KCNJ6,
IFNA8, CENPM, MYCN, OR2J2, SLC4A10, FLJ21369, NEU2, SNTB2, ITPR1, NOX3, NACA2, PAOX, CIB2, SCN7A, STMN1, HMGN5, IFNA16, GTPBP1, ELMO2, ATXN3L, AGBL3, TCEAL4, SCGB1D1, HAAO, H2BC14,
MPI, TGFB2, FAM204A, TEX12, CEBPB, CTNNBL1, DCX, CNOT2, CACNA1G, UBE2B, TEX13A, RCAN3, ZNF234, ABCA4, SMIM2, ST8SIA3, YIPF6, VPS33A, STK3, DDX27, PTPN21, CHST8, MTHFR, NPHP1, TBR1,
APBB1IP, FLT3LG, TMEM41B, FKRP, P2RY1, ZNF480, CDKL1, LRRC20, UPK3B, ZNF484, CAPN11, SIRT5, IGHG1, SUZ12, LRRC49, MAGEA11, PPP3CB, ABCD1, GNPDA1, TIA1, DIO1, KCNQ4, MED25, NIPAL3, GDAP1L1,
TLL2, RPAIN, SAA3P, CDADC1, GOLGA6A, RPS12, HACD3, NHLH2, PLSCR3, PCYT1B, SPATS2, RNF32, TP53AIP1, ZNF254, GALR1, IRAK3, GARNL3, IFNA21, CCDC86, FGF7, IL2, GMEB1, CASR, GRIP1, GTF2F1,
TUBA1B, RIMS1, KIAA1661, TBX19, MAP2K4, HERC4, SUV39H2, H2AP, SPO11, SPRY4, ZNF253, LGALS14, IQCH, UBE2W, MMRN1, RITA1, SLC5A12, ACADL, MTMR12, C17orf75, GTF3C5, EPHA5, SMARCD3, TARDBP, RAB6A,
PPP4C, FAM13C, KMT2D, INPP5J, DIAPH3, NSD2, COG2, CCDC121, PYGO1, PPEF2, CNMD, RPL19, GAS2, ATF6, BNIP2, IFNA6, MPHOSPH8, HTR6, GRIN2D, ZBED8, MYCNOS, DZANK1, SPIN1, KIAA0408, LPAL2,
ZKSCAN8, SPTLC3, IFNA2, SS18, OR3A2, MYD88, TRMT44, MBOAT7, TMOD2, SLITRK2, CDC14A, SLC25A42, FNDC8, GLP2R, TNP2, JPT2, SRSF6, TUBB1, OSBP, LRRC42, PAH, MCF2, KPNA5, CSNK1D, EPHA3,
TNFRSF10D, ERC2, RPL21, CERNA1, E2F8, TSBP1, TUBGCP4, SLC22A17, FSHR, HTR7P1, RPS6, METTL16, VPS8, FOLH1B, HNRNPA3, CYB5B, AP4E1, TSSK1B, CACNB4, HNF4A, CLP1, EDIL3, CRYBB2P1, MYO7B, FAAP100,
ZCCHC4, MMP16, HOXB3, CHRNB3, CLCN4, TMEM214, REEP5, NLRP1, RRN3, PBOV1, RPL27, ANKFY1, GSTT4, OSBPL7, DMP1, ANGPTL8, H3-4, WTAP, KIFC3, PAFAH2, GALR2, GSC2, DNMT3L, CLBA1, GYS2
